CPC008 MCF7 24H-ncgc00181799-01-10.0
Homo sapiens, Enrichr library LINCS L1000 Chem Pert

Set type: genes differentially expressed after treatment with a drug or compound
Resource: https://clue.io/

Up-regulated or higher (87):
AAGAB, ADA, AKR7A3, ANKRD40CL, APBB2, ARHGAP19, ARHGAP22, BICD2, BRD3OS, CAD, CAST, CCL17, CCND1, CPD, CTBP2, DKFZP434A062, DTNA, DTX2, FGA, HAVCR1, IDS, IDUA, IFNA14, IFNW1, IL16,
IMPG1, IQCC, ITGA2B, ITIH3, ITIH4, KAT7, KBTBD11, KCNJ12, KCTD14, KDM4A, KIF15, KIF22, KNG1, KRT4, L1CAM, LOX, LRP2, LRP4, LSM14A, LY75, MAPRE3, MARS1, MLNR, NEMP1, NEUROD6,
NFIB, NPAS2, NPHP4, NPR2, NPRL3, NR0B1, NRG1, NRXN3, NTRK2, NYX, OLFML2B, PATJ, PCMT1, PDK3, PPFIBP2, PPIA, PRPF18, PRR5, PRY, PTPN21, RAB11FIP2, RANBP9, RENBP, SEC63, SNHG20,
SRCAP, TAF6, TAPBPL, TBC1D1, TDRD3, TMEM161A, ULK2, VPS26C, ZSWIM8, ZWILCH, ZWINT, ZXDB

Down-regulated or lower (125):
- AASDHPPT (aminoadipate-semialdehyde dehydrogenase-phosphopantetheinyl transferase)
- ACTB (actin beta)
- ADGRB1 (adhesion G protein-coupled receptor B1)
- ADGRG3 (adhesion G protein-coupled receptor G3)
- ADM (adrenomedullin)
- ADRB2 (adrenoceptor beta 2)
- ADSL (adenylosuccinate lyase)
- ADSS2 (adenylosuccinate synthase 2)
- ALDH4A1 (aldehyde dehydrogenase 4 family member A1)
- ALOXE3 (arachidonate epidermal lipoxygenase 3)
- AMZ2 (archaelysin family metallopeptidase 2)
- ANXA11 (annexin A11)
- AP3S2 (adaptor related protein complex 3 subunit sigma 2)
- APOC4 (apolipoprotein C4)
- ARL4C (ARF like GTPase 4C)
- ARRB2 (arrestin beta 2)
- ASGR2 (asialoglycoprotein receptor 2)
- ASMT (acetylserotonin O-methyltransferase)
- ATP2B2 (ATPase plasma membrane Ca2+ transporting 2)
- ATP6V1C1 (ATPase H+ transporting V1 subunit C1)
- ATP9A (ATPase phospholipid transporting 9A)
- BACE2 (beta-secretase 2)
- BAHD1 (bromo adjacent homology domain containing 1)
- BCLAF1 (BCL2 associated transcription factor 1)
- BECN1 (beclin 1)
- BFAR (bifunctional apoptosis regulator)
- BLVRA (biliverdin reductase A)
- C6orf62 (chromosome 6 open reading frame 62)
- CACNB1 (calcium voltage-gated channel auxiliary subunit beta 1)
- CASP10 (caspase 10)
- CASP2 (caspase 2)
- CCDC25 (coiled-coil domain containing 25)
- CCL18 (C-C motif chemokine ligand 18)
- CCT3 (chaperonin containing TCP1 subunit 3)
- CD207 (CD207 molecule)
- CD24 (CD24 molecule)
- CD7 (CD7 molecule)
- CD86 (CD86 molecule)
- CDC14B (cell division cycle 14B)
- CDK19 (cyclin dependent kinase 19)
- CEBPE (CCAAT enhancer binding protein epsilon)
- CENPM (centromere protein M)
- CHD3 (chromodomain helicase DNA binding protein 3)
- CHRNG (cholinergic receptor nicotinic gamma subunit)
- CIB2 (calcium and integrin binding family member 2)
- CIRBP (cold inducible RNA binding protein)
- CISD1 (CDGSH iron sulfur domain 1)
- CLUL1 (clusterin like 1)
- CMPK1 (cytidine/uridine monophosphate kinase 1)
- COASY (Coenzyme A synthase)
- COPS7A (COP9 signalosome subunit 7A)
- CPNE3 (copine 3)
- CREBBP (CREB binding lysine acetyltransferase)
- CREBZF (CREB/ATF bZIP transcription factor)
- CROCC (ciliary rootlet coiled-coil, rootletin)
- CTNND1 (catenin delta 1)
- CXCR3 (C-X-C motif chemokine receptor 3)
- DCPS (decapping enzyme, scavenger)
- DENND3 (DENN domain containing 3)
- DHRS2 (dehydrogenase/reductase 2)
- DLEC1 (DLEC1 cilia and flagella associated protein)
- DOCK6 (dedicator of cytokinesis 6)
- DR1 (down-regulator of transcription 1)
- DRD1 (dopamine receptor D1)
- DSCR4 (Down syndrome critical region 4)
- DUSP4 (dual specificity phosphatase 4)
- EBP (EBP cholestenol delta-isomerase)
- EIF4A1 (eukaryotic translation initiation factor 4A1)
- ELP5 (elongator acetyltransferase complex subunit 5)
- EPB41L1 (erythrocyte membrane protein band 4.1 like 1)
- ERAP1 (endoplasmic reticulum aminopeptidase 1)
- ESRRA (estrogen related receptor alpha)
- FAM135A (family with sequence similarity 135 member A)
- FAM163A (family with sequence similarity 163 member A)
- FASTKD2 (FASTK mitochondrial RNA regulator 2)
- FBLN5 (fibulin 5)
- FBXL15 (F-box and leucine rich repeat protein 15)
- FGFR2 (fibroblast growth factor receptor 2)
- GAPDH (glyceraldehyde-3-phosphate dehydrogenase)
- GAR1 (GAR1 ribonucleoprotein)
- GCG (glucagon)
- GFI1B (growth factor independent 1B transcriptional repressor)
- GH1 (growth hormone 1)
- GNG11 (G protein subunit gamma 11)
- H2BC8 (H2B clustered histone 8)
- HADH (hydroxyacyl-CoA dehydrogenase)
- HADHA (hydroxyacyl-CoA dehydrogenase trifunctional multienzyme complex subunit alpha)
- HADHB (hydroxyacyl-CoA dehydrogenase trifunctional multienzyme complex subunit beta)
- HLA-DRA (major histocompatibility complex, class II, DR alpha)
- HMGCS1 (3-hydroxy-3-methylglutaryl-CoA synthase 1)
- HS3ST1 (heparan sulfate-glucosamine 3-sulfotransferase 1)
- HSP90AB1 (heat shock protein 90 alpha family class B member 1)
- INPP1 (inositol polyphosphate-1-phosphatase)
- ITGAE (integrin subunit alpha E)
- KHDC4 (KH domain containing 4, pre-mRNA splicing factor)
- LSR (lipolysis stimulated lipoprotein receptor)
- METRN (meteorin, glial cell differentiation regulator)
- MRPS16 (mitochondrial ribosomal protein S16)
- NOTCH1 (notch receptor 1)
- NRCAM (neuronal cell adhesion molecule)
- OPLAH (5-oxoprolinase, ATP-hydrolysing)
- PGRMC1 (progesterone receptor membrane component 1)
- PIN1 (peptidylprolyl cis/trans isomerase, NIMA-interacting 1)
- PLXND1 (plexin D1)
- PRKACA (protein kinase cAMP-activated catalytic subunit alpha)
- PSME2 (proteasome activator subunit 2)
- QTMAN (queuosine-tRNA mannosyltransferase)
- RAI14 (retinoic acid induced 14)
- RBM15B (RNA binding motif protein 15B)
- RETREG2 (reticulophagy regulator family member 2)
- SEC22B (SEC22 homolog B, vesicle trafficking protein)
- SESN1 (sestrin 1)
- SGCB (sarcoglycan beta)
- SKIC2 (SKI2 subunit of superkiller complex)
- TBXA2R (thromboxane A2 receptor)
- TFDP1 (transcription factor Dp-1)
- TMEM230 (transmembrane protein 230)
- TPD52L2 (TPD52 like 2)
- TRAPPC11 (trafficking protein particle complex subunit 11)
- UBE2L6 (ubiquitin conjugating enzyme E2 L6)
- UFM1 (ubiquitin fold modifier 1)
- WASHC4 (WASH complex subunit 4)
- WDR83OS (WD repeat domain 83 opposite strand)
- ZNF274 (zinc finger protein 274)
- ZNF586 (zinc finger protein 586)
